Organism: Homo sapiens
Source: Harmonizome dataset DeepCoverMOA Drug Mechanisms of Action
Set type: drug perturbation
Association: gene-small molecule associations by differential expression of gene following small molecule perturbation
Measurement: protein expression by mass spectrometry

High expression (100):
- C7 (complement C7)
- WDR20 (WD repeat domain 20)
- DNAH1 (dynein axonemal heavy chain 1)
- DZIP3 (DAZ interacting zinc finger protein 3)
- SEL1L3 (SEL1L family member 3)
- TTC39A (tetratricopeptide repeat domain 39A)
- MSANTD3 (Myb/SANT DNA binding domain containing 3)
- RGN (regucalcin)
- PTPRB (protein tyrosine phosphatase receptor type B)
- PAFAH1B2 (platelet activating factor acetylhydrolase 1b catalytic subunit 2)
- RNF168 (ring finger protein 168)
- CYB5B (cytochrome b5 type B)
- CTNND2 (catenin delta 2)
- GALNT5 (polypeptide N-acetylgalactosaminyltransferase 5)
- NOP10 (NOP10 ribonucleoprotein)
- MIER3 (MIER family member 3)
- RASSF5 (Ras association domain family member 5)
- OMA1 (OMA1 zinc metallopeptidase)
- PLA2G6 (phospholipase A2 group VI)
- H1-6 (H1.6 linker histone, cluster member)
- XBP1 (X-box binding protein 1)
- MT-ATP6 (mitochondrially encoded ATP synthase 6)
- PNPO (pyridoxamine 5'-phosphate oxidase)
- EPHA4 (EPH receptor A4)
- ANKRD26 (ankyrin repeat domain 26)
- KMT2B (lysine methyltransferase 2B)
- IFITM3 (interferon induced transmembrane protein 3)
- NFYA (nuclear transcription factor Y subunit alpha)
- NAPB (NSF attachment protein beta)
- TRIM7 (tripartite motif containing 7)
- ATP9A (ATPase phospholipid transporting 9A)
- HYAL2 (hyaluronidase 2)
- MYBPC2 (myosin binding protein C2)
- MACIR (macrophage immunometabolism regulator)
- NAF1 (nuclear assembly factor 1 ribonucleoprotein)
- CNBP (CCHC-type zinc finger nucleic acid binding protein)
- MRPS18C (mitochondrial ribosomal protein S18C)
- PLEKHG3 (pleckstrin homology and RhoGEF domain containing G3)
- MIB2 (MIB E3 ubiquitin protein ligase 2)
- RPL30 (ribosomal protein L30)
- SON (SON DNA and RNA binding protein)
- ADISSP (adipose secreted signaling protein)
- TMCO4 (transmembrane and coiled-coil domains 4)
- FPGS (folylpolyglutamate synthase)
- SAMD12 (sterile alpha motif domain containing 12)
- NDUFA11 (NADH:ubiquinone oxidoreductase subunit A11)
- ALDH8A1 (aldehyde dehydrogenase 8 family member A1)
- PIP (prolactin induced protein)
- OCIAD1 (OCIA domain containing 1)
- RAET1G (retinoic acid early transcript 1G)
- DCAF10 (DDB1 and CUL4 associated factor 10)
- TMEM70 (transmembrane protein 70)
- TMEM200A (transmembrane protein 200A)
- ANKRD39 (ankyrin repeat domain 39)
- MOCOS (molybdenum cofactor sulfurase)
- PPAT (phosphoribosyl pyrophosphate amidotransferase)
- FKBP1A (FKBP prolyl isomerase 1A)
- PTPN21 (protein tyrosine phosphatase non-receptor type 21)
- RAB27B (RAB27B, member RAS oncogene family)
- METTL26 (methyltransferase like 26)
- GSE1 (Gse1 coiled-coil protein)
- SCAPER (S-phase cyclin A associated protein in the ER)
- GMPR (guanosine monophosphate reductase)
- CLN3 (CLN3 lysosomal/endosomal transmembrane protein, battenin)
- HNRNPA2B1 (heterogeneous nuclear ribonucleoprotein A2/B1)
- HMGB2 (high mobility group box 2)
- ZSWIM7 (zinc finger SWIM-type containing 7)
- FBXW7 (F-box and WD repeat domain containing 7)
- LMBRD1 (LMBR1 domain containing 1)
- SRGAP3 (SLIT-ROBO Rho GTPase activating protein 3)
- HAPLN3 (hyaluronan and proteoglycan link protein 3)
- ZNF518B (zinc finger protein 518B)
- TMEM222 (transmembrane protein 222)
- PLCD1 (phospholipase C delta 1)
- TMPO (thymopoietin)
- SLC3A2 (solute carrier family 3 member 2)
- LRRK1 (leucine rich repeat kinase 1)
- RPE (ribulose-5-phosphate-3-epimerase)
- SNTB1 (syntrophin beta 1)
- SLC25A33 (solute carrier family 25 member 33)
- CKAP4 (cytoskeleton associated protein 4)
- NAPEPLD (N-acyl phosphatidylethanolamine phospholipase D)
- PSPH (phosphoserine phosphatase)
- LPIN1 (lipin 1)
- BZW1 (basic leucine zipper and W2 domains 1)
- KLHDC2 (kelch domain containing 2)
- STRAP (serine/threonine kinase receptor associated protein)
- MRPS23 (mitochondrial ribosomal protein S23)
- KLK7 (kallikrein related peptidase 7)
- TRMT10A (tRNA methyltransferase 10A)
- VSIR (V-set immunoregulatory receptor)
- MISP3 (MISP family member 3)
- TMOD2 (tropomodulin 2)
- SNX10 (sorting nexin 10)
- DGKD (diacylglycerol kinase delta)
- PXN (paxillin)
- PGK1 (phosphoglycerate kinase 1)
- SLC29A1 (solute carrier family 29 member 1 (Augustine blood group))
- RPL37A (ribosomal protein L37a)
- SLC43A2 (solute carrier family 43 member 2)

Low expression (99):
HECA TMEM183BP SIAE NSUN3 ZNF57 PIP4P2 C1GALT1C1 ZC3H12A MON1A RFXANK UBE2E2 POLR2I TMEM184A ITFG1 OASL UNC13C BBS2 ZNF14 SUCO TRAF5 ZBTB3 ABCC5 RUBCN SFR1 CNTLN
FERRY3 DUSP6 PKD2 KPNA5 CC2D2A AGPAT2 IER3IP1 DOLPP1 ARL8B MEX3C DNAH14 MARCHF6 CDK10 DCLRE1C ZNF557 ANKRD22 CLCN3 APBA3 PIK3AP1 MID2 ZNF337 FXR1 FBXO33 FBXW9 SYNE1
ZNF503 TMUB2 FIG4 BDNF ZNF76 GRHL1 TNFAIP8 ARG2 FBXL15 CRYM RNASEL AASS TENT2 TMCC3 TAF1B CMC1 SUPT7L KCTD6 ADIRF C2CD2L ARHGAP28 EIF4EBP2 INPP4B STXBP6 TIAM2
ACTN3 ATP7A FBXW5 COQ10B FGFR4 UBL5 MYO15A PITX2 ZRSR2 KLHL8 SNRPC DMTN EDEM3 GAS2L1 ZG16B AXIN1 ELAPOR2 ANKRD44 DPY30 ABRACL FOXP1 PACSIN1 AMD1 NPTN

Gene set: GW842166X
Link: https://pubchem.ncbi.nlm.nih.gov/compound/10253143
